# Phenytoin (sodium)_SW1417

Organism: Homo sapiens
Source: Harmonizome dataset Tahoe Therapeutics Tahoe 100M Perturbation Atlas
Set type: drug perturbation
Association: gene-drug perturbation associations by differential expression of gene following drug perturbation
Measurement: gene expression by RNA-seq

Phenytoin (sodium) perturbation in SW1417 cell line (Tahoe Therapeutics)

Increased expression (100):
PLEC, FLNA, NPTN, SEMA3B, NCKAP1, TUFT1, TRA2A, LMTK2, KDM6A, SLC2A1, FXR1, OGT, EEF1A1, SNX9, MTMR3, MEF2A, EIF4H, USP3, EEF2, DYRK1A, HOXA3, RPL3, ANXA11, HOXB3, MYH9,
DIDO1, LENG8, ARRDC3, FTH1, MATR3, CTNNB1, EWSR1, EIF3H, MKRN1, MAL2, UBQLN1, HOXB6, HSPA8, LOC112694756, POLR2A, HLA-C, ADAM17, SLC20A1, GLS2, ARL8B, RPRD1B, RBM33, FHIP1A, AFDN, HBP1,
PPME1, TMEM39A, TFG, DNAJC3, TSC22D2, PPP1R15A, CNOT4, PCBP2, NAMPT, MAT2A, FAR1, CAPZA2, RAB1A, FAM168B, NXF1, CDK17, EPS8, DPY19L1, SLC7A5, JUP, PER1, MBOAT2, CAPN5, OSBPL9, SUCO,
ELMO2, EIF2AK3, PLEKHF2, SSBP3, SEC24C, ITGB1, SF3A1, KHDRBS3, DDX3X, ACVR1, SLCO4A1, RRAS2, PPM1B, HYCC1, RPS18, LRRFIP2, BSN, VAPA, SNRNP200, NOS1AP, ZNF326, ACVR2A, MYO5B, KDM5C, STRN4

Decreased expression (100):
- PTMA (prothymosin alpha)
- FTL (ferritin light chain)
- TMSB10 (thymosin beta 10)
- MAML2 (mastermind like transcriptional coactivator 2)
- GAPDH (glyceraldehyde-3-phosphate dehydrogenase)
- EHBP1 (EH domain binding protein 1)
- ZMYND8 (zinc finger MYND-type containing 8)
- NFAT5 (nuclear factor of activated T cells 5)
- RPL35A (ribosomal protein L35a)
- AGAP1 (ArfGAP with GTPase domain, ankyrin repeat and PH domain 1)
- DLG1 (discs large MAGUK scaffold protein 1)
- RPS6 (ribosomal protein S6)
- BCL2L1 (BCL2 like 1)
- PABPC1 (poly(A) binding protein cytoplasmic 1)
- ZBTB20 (zinc finger and BTB domain containing 20)
- SMURF2 (SMAD specific E3 ubiquitin protein ligase 2)
- ROCK2 (Rho associated coiled-coil containing protein kinase 2)
- SLC38A1 (solute carrier family 38 member 1)
- NEBL (nebulette)
- ARL6IP1 (ARL6 interacting reticulophagy regulator 1)
- PARP14 (poly(ADP-ribose) polymerase family member 14)
- IMMP2L (inner mitochondrial membrane peptidase subunit 2)
- CDC42BPA (CDC42 binding protein kinase alpha)
- RPS21 (ribosomal protein S21)
- TPT1 (tumor protein, translationally-controlled 1)
- LOC102724023 (glutamine amidotransferase class 1 domain containing 3B)
- NCEH1 (neutral cholesterol ester hydrolase 1)
- RPL12 (ribosomal protein L12)
- GNAS (GNAS complex locus)
- HSP90AA1 (heat shock protein 90 alpha family class A member 1)
- SLC12A2 (solute carrier family 12 member 2)
- PTPRK (protein tyrosine phosphatase receptor type K)
- EPCAM (epithelial cell adhesion molecule)
- B2M (beta-2-microglobulin)
- PATJ (PATJ crumbs cell polarity complex component)
- GMDS (GDP-mannose 4,6-dehydratase)
- SLC20A2 (solute carrier family 20 member 2)
- CUX1 (cut like homeobox 1)
- RPLP1 (ribosomal protein lateral stalk subunit P1)
- RPLP2 (ribosomal protein lateral stalk subunit P2)
- RPS13 (ribosomal protein S13)
- MACC1 (MET transcriptional regulator MACC1)
- SOX4 (SRY-box transcription factor 4)
- IER3 (immediate early response 3)
- KRT8 (keratin 8)
- RPS27A (ribosomal protein S27a)
- SERPINE2 (serpin family E member 2)
- YWHAZ (tyrosine 3-monooxygenase/tryptophan 5-monooxygenase activation protein zeta)
- RPL37A (ribosomal protein L37a)
- CADPS (calcium dependent secretion activator)
- EPB41L1 (erythrocyte membrane protein band 4.1 like 1)
- STAU1 (staufen double-stranded RNA binding protein 1)
- LDHA (lactate dehydrogenase A)
- CD2AP (CD2 associated protein)
- PKP4 (plakophilin 4)
- EIF1 (eukaryotic translation initiation factor 1)
- DCBLD2 (discoidin, CUB and LCCL domain containing 2)
- PLSCR1 (phospholipid scramblase 1)
- CTNNA1 (catenin alpha 1)
- RPL23 (ribosomal protein L23)
- KRT18 (keratin 18)
- RPL31 (ribosomal protein L31)
- RPL19 (ribosomal protein L19)
- CCND1 (cyclin D1)
- RPS24 (ribosomal protein S24)
- UBE2H (ubiquitin conjugating enzyme E2 H)
- ETV6 (ETS variant transcription factor 6)
- TOP1 (DNA topoisomerase I)
- SNTB1 (syntrophin beta 1)
- STAT1 (signal transducer and activator of transcription 1)
- YWHAB (tyrosine 3-monooxygenase/tryptophan 5-monooxygenase activation protein beta)
- ZBTB38 (zinc finger and BTB domain containing 38)
- CST3 (cystatin C)
- NFIA (nuclear factor I A)
- SYNE2 (spectrin repeat containing nuclear envelope protein 2)
- ARHGAP5 (Rho GTPase activating protein 5)
- CTNNA2 (catenin alpha 2)
- RPL18 (ribosomal protein L18)
- EXOC4 (exocyst complex component 4)
- NR6A1 (nuclear receptor subfamily 6 group A member 1)
- S100A6 (S100 calcium binding protein A6)
- JMJD1C (jumonji domain containing 1C)
- OXSR1 (oxidative stress responsive kinase 1)
- NF1 (neurofibromin 1)
- AHNAK (AHNAK nucleoprotein)
- RPS5 (ribosomal protein S5)
- RPS19 (ribosomal protein S19)
- SMARCC1 (SWI/SNF related BAF chromatin remodeling complex subunit C1)
- ASAP1 (ArfGAP with SH3 domain, ankyrin repeat and PH domain 1)
- SVIL (supervillin)
- TAF1D (TATA-box binding protein associated factor, RNA polymerase I subunit D)
- PTPRN2 (protein tyrosine phosphatase receptor type N2)
- USP34 (ubiquitin specific peptidase 34)
- CALM2 (calmodulin 2)
- MAP4 (microtubule associated protein 4)
- CDK13 (cyclin dependent kinase 13)
- PGK1 (phosphoglycerate kinase 1)
- CTDSPL (CTD small phosphatase like)
- PERP (p53 apoptosis effector related to PMP22)
- CANX (calnexin)
